Gene set: CPC008 A375 6H-BRD-K79554012-10.0
Species: Homo sapiens
Database: Enrichr library LINCS L1000 Chem Pert
Set type: genes differentially expressed after treatment with a drug or compound
Resource: https://clue.io/

Up-regulated or higher (33):
- AKR1C1 (aldo-keto reductase family 1 member C1)
- ALDH18A1 (aldehyde dehydrogenase 18 family member A1)
- ALOX5AP (arachidonate 5-lipoxygenase activating protein)
- APEH (acylaminoacyl-peptide hydrolase)
- ATP5PF (ATP synthase peripheral stalk subunit F6)
- ATXN7L1 (ataxin 7 like 1)
- C10orf95 (chromosome 10 open reading frame 95)
- CAPN9 (calpain 9)
- CCDC144A (coiled-coil domain containing 144A)
- CLEC16A (C-type lectin domain containing 16A)
- CNOT8 (CCR4-NOT transcription complex subunit 8)
- CPNE6 (copine 6)
- CRB1 (crumbs cell polarity complex component 1)
- CTNNA1 (catenin alpha 1)
- DICER1 (dicer 1, ribonuclease III)
- DKK3 (dickkopf Wnt signaling pathway inhibitor 3)
- DLEC1 (DLEC1 cilia and flagella associated protein)
- DPF2 (double PHD fingers 2)
- DVL2 (dishevelled segment polarity protein 2)
- EPS8 (EGFR pathway substrate 8, signaling adaptor)
- HADHA (hydroxyacyl-CoA dehydrogenase trifunctional multienzyme complex subunit alpha)
- IL16 (interleukin 16)
- KIF5C (kinesin family member 5C)
- LEPR (leptin receptor)
- NALF2 (NALCN channel auxiliary factor 2)
- NPAS2 (neuronal PAS domain protein 2)
- P2RY2 (purinergic receptor P2Y2)
- PLS1 (plastin 1)
- RETREG2 (reticulophagy regulator family member 2)
- ZDHHC6 (zDHHC palmitoyltransferase 6)
- ZNF783 (zinc finger protein 783)
- ZNHIT2 (zinc finger HIT-type containing 2)
- ZNHIT6 (zinc finger HIT-type containing 6)

Down-regulated or lower (10):
DDX10 ITGB1BP1 HMOX1 EPHX2 TBPL1 CDH3 COPS2 ANK1 TNFRSF25 ATP2B2
